BRD-A68065211_2-[(chloroacetyl)(3-chlorophenyl)amino]-N-cyclohexyl-2-pyridin-3-ylacetamide_MCF7_24.0_h_10.0_um
Homo sapiens, Harmonizome dataset LINCS L1000 CMAP Signatures of Differentially Expressed Genes for Small Molecules

Set type: small molecule perturbation
Association: gene-small molecule associations by differential expression of gene following small molecule perturbation
Measurement: gene expression by L1000 assay

Increased expression (144):
1060P11.3, AAK1, ABCA1, ABHD4, ADGRG2, ADM, AKR1B10, AKR1C1, ASNS, ATF3, AZU1, BIN1, BMP7, BTG3, C8orf33, CALCOCO2, CAPN2, CBR3, CCL5, CCT6A, CD44, CD99, CDKN1A, CEBPA, CEBPG,
CEMIP, CHI3L1, COL6A2, COL9A2, COMP, CRABP1, CTH, CTSL, CXCL8, CYB5R1, CYLD, DDIT3, DDIT4, DNAJB1, DUSP1, DUSP5, ECPAS, EMC3, EPAS1, ETV5, FOSL1, FOXD1, FSCN1, FTH1, FXR1,
GADD45A, GADD45B, GARS1, GAS6, GCLM, GEM, GNPDA1, GREM1, HMOX1, HSPA1A, HSPA6, HSPH1, HTATIP2, IER5, IFRD1, IGF2BP2, IGKV1-5, IGKV4-1, IL10RA, IL6R, INHBA, ISG20, JAG1, JMJD6, KCMF1,
KDM3A, KEAP1, LAMP1, LARP6, LRP10, MAFF, MAFG, MAP1B, MAP1LC3B, MCL1, ME1, MLC1, MMP3, MPO, MT1M, NFIL3, NMRK1, NPC1, NUPR1, P4HA1, P4HA2, PCSK1N, PIR, PKP1, PNKP,
PPP1R15A, PRNP, PSMD2, PTX3, RB1CC1, RCN3, RIOK3, RND3, RRAGD, S100A7, S100P, SAT1, SFN, SIX2, SLC35F2, SLC3A2, SLC52A2, SLC7A11, SMOX, SNAI2, SOX9, SPAG9, SQSTM1, SRGN, ST3GAL1,
STOM, STXBP1, TBX3, TFE3, TNPO1, TUBB2B, TUFT1, TXLNA, TXNRD1, UBR4, UCHL1, UPP1, VEGFA, VGLL4, WARS1, WDR45, YPEL5, ZNF12, ZNF91

Decreased expression (266):
NDC80, AURKA, IFITM3, MXRA5, MYB, PTTG1, SERPINF1, CEP55, PRSS23, C7, BIRC5, MARCKSL1, CDCA3, ERLIN1, TTK, UBR7, CYB5A, VRK1, IGF1, AGR2, FBP1, CDK2, IGFBP4, EMP2, MELK,
SLC19A2, FANCI, HS3ST1, CENPF, RHOBTB3, CTSC, PRDX3, FAM234B, ECT2, LRIG1, LGALS3BP, MATN2, TMEM14A, SPC25, TACSTD2, ANK3, NRIP1, C3, MGLL, DHFR, SYBU, LMNB1, PRKAR2B, GALNT6, CA9,
E2F8, TOP2A, RAB25, DNA2, TNFSF10, DCK, C2CD5, RAD51AP1, GLRX, HJURP, FLNB, GTSE1, GRB14, NAT1, STAP2, GNAQ, CILP, CDKN2C, MAL, LOC100505650, TMSB15B, MLPH, SFRP1, SORL1, PSIP1,
HMMR, ALDH1A1, SCNN1A, RACGAP1, ISOC1, HNMT, NFIB, CTSH, SYNGR2, KIF11, SERPINA1, SERPINA5, GREB1, CDH1, MAD2L1, HADH, TMEM97, CA12, RAB31, CCNB2, TSPAN13, XBP1, DCPH1, ESR1, CDKN3,
TSPAN6, KPNA2, TMEM106C, RBBP7, COL1A2, NCAPG, ADH5, IGSF3, IFITM2, UBE2C, CD24, DTL, PRKCD, UGT2B28, SLC29A1, SCP2, AURKB, FEN1, FABP7, ARL6IP5, H4C3, ACTG2, TUBB, GINS1, TFDP1,
TPBG, DPYD, CCNA2, ZWINT, CXCL14, POLE2, HES1, MUC16, NUSAP1, NPY1R, KIF20A, KRT19, ELOVL6, FBXO5, RBPMS, PDZK1, SOX4, NEK2, CRYBG1, BUB1, TFF1, DSCC1, TK1, S100A4, PCLAF,
TPX2, KIF15, MCM3, CIT, ATAD2, WEE1, TUBG1, RRM1, JPT1, PLAAT4, TMPO, MRPL16, PLK1, NHERF1, SERPINA6, GSTM3, ERBB3, PRIM1, ASF1B, KIF14, KIF18B, MKI67, CENPU, TCF7L2, LAMB1,
MANSC1, SPDEF, IGFBP2, NR2F2, MYOF, PLAT, UCP2, KIF2C, ASRGL1, IGFBP5, DNAJC12, BCHE, PCNA, TIMELESS, PLS1, TMEM176A, RFC3, HMGB2, SMC4, MCAM, STMN1, MPC2, MGP, PBX1, NEDD9,
CAMK2N1, NCAPG2, GINS2, DMAC2L, ADCY1, TPM1, WFDC2, MTUS1, MCM2, PBK, RNF128, HELLS, MUC1, NET1, CNDP2, ARHGDIB, CCND1, PLCB1, IFIT1, TUBA1A, CDH6, CDK4, HOXC6, ESPL1, GATA3,
MAP2K6, TCIM, GALE, TYMS, CELSR1, NREP, CDK1, DHCR24, ARL3, RFC5, CD200, SDC2, BAMBI, CFI, ABLIM1, NBN, PIGB, RRM2, PRC1, LGR4, DLGAP5, TACC3, DUT, PLK4, JCHAIN,
EFEMP1, TMT1A, ANXA9, SELENBP1, TFF3, TBC1D9, SLC4A4, SLC39A6, FAM13A, ASPM, CHEK2, CENPA, NCAPH, KIF23, SERPINB9, MREG
